Organism: Homo sapiens
Source: Harmonizome dataset Carcinogenome Chemical Perturbation Carcinogenicity Signatures
Set type: small molecule perturbation
Association: gene-small molecule perturbation associations by differential expression of gene following small molecule perturbation
Measurement: gene expression by L1000 assay

Increased expression (38):
- PPARG (peroxisome proliferator activated receptor gamma)
- WFS1 (wolframin ER transmembrane glycoprotein)
- FKBP14 (FKBP prolyl isomerase 14)
- AGL (amylo-alpha-1,6-glucosidase and 4-alpha-glucanotransferase)
- PEX11A (peroxisomal biogenesis factor 11 alpha)
- PCK2 (phosphoenolpyruvate carboxykinase 2, mitochondrial)
- FGFR4 (fibroblast growth factor receptor 4)
- AGR2 (anterior gradient 2, protein disulphide isomerase family member)
- WIF1 (Wnt inhibitory factor 1)
- CCNA1 (cyclin A1)
- CNRIP1 (cannabinoid receptor interacting protein 1)
- TESK1 (testis associated actin remodelling kinase 1)
- ABCF1 (ATP binding cassette subfamily F member 1)
- BNIP3L (BCL2 interacting protein 3 like)
- GNA15 (G protein subunit alpha 15)
- DENND2D (DENN domain containing 2D)
- ABL1 (ABL proto-oncogene 1, non-receptor tyrosine kinase)
- TLCD3A (TLC domain containing 3A)
- POMGNT1 (protein O-linked mannose N-acetylglucosaminyltransferase 1 (beta 1,2-))
- TEAD1 (TEA domain transcription factor 1)
- BLMH (bleomycin hydrolase)
- HSD17B11 (hydroxysteroid 17-beta dehydrogenase 11)
- LGMN (legumain)
- ODF2 (outer dense fiber of sperm tails 2)
- DEK (DEK proto-oncogene)
- SLC75A1 (solute carrier family 75 member 1)
- SEC13 (SEC13 homolog, nuclear pore and COPII component)
- PYCR1 (pyrroline-5-carboxylate reductase 1)
- P4HA1 (prolyl 4-hydroxylase subunit alpha 1)
- YARS1 (tyrosyl-tRNA synthetase 1)
- LASP1 (LIM and SH3 protein 1)
- MARCKSL1 (MARCKS like 1)
- ZNF556 (zinc finger protein 556)
- COQ8A (coenzyme Q8A)
- TXNDC5 (thioredoxin domain containing 5)
- UPF2 (UPF2 regulator of nonsense mediated mRNA decay)
- MGST2 (microsomal glutathione S-transferase 2)
- TMEM185B (transmembrane protein 185B)

Decreased expression (60):
HMG20B, HSPA1A, NPDC1, RNF167, LDHD, PSMB8, LSM8, LSM5, RBM34, C1QBP, TNPO3, DERL2, PSRC1, MSN, GAL3ST4, SYF2, UPP1, HCLS1, LOC107986346, HYI, CRTAP, TASL, RNF125, RWDD1, NCKAP1L,
RINT1, CAPZA2, CX3CR1, GCC1, MCTS1, COTL1, LEFTY1, GGT5, GRINA, PSMB9, NIBAN1, COG5, EVI2B, NAV2, CSF1R, SLC9A8, PDE9A, ARMCX1, KDELR1, MFSD12, GGPS1, TRIP6, KLHDC10, LRRC8D, PHF20L1,
MNT, XPA, FYB1, MPDU1, PRKRIP1, ZNF446, SAMD9, POLR2J3, NFU1, CASP1

Gene set: CRCGN015_MCF10A.TP53.M_24H:L15
etodolac 11.09 um perturbation at 24 h in MCF10A.TP53.M (Carcinogenome)
